Set: Carbinoxamine
Species: Homo sapiens
Database: Enrichr library LINCS L1000 Chem Pert Consensus Sigs
Set type: genes differentially expressed after treatment with a drug or compound
Resource: https://maayanlab.cloud/sigcom-lincs/#/Download

Up-regulated or higher (245):
FGL2, NSG1, ALDH9A1, DDX3Y, SRGN, SRSF6, SLC2A10, VIM, RNASE6, ALCAM, VCAN, DNAJA3, CST1, BCLAF1, MST1R, S100A10, MPO, NT5E, CHL1, TM4SF1, MARCKSL1, LAMP5, OXA1L, STAR, TMEM9B,
TNFSF10, KRT6B, SERPINE2, CDKN2A, MYH10, EHD3, GPAA1, GPX1, LYPD3, HMGA1, CDC20, TLR4, TRIB2, CSTA, MGST2, REG3A, PDLIM2, OAT, SRRM1, NAGK, DCN, SLC38A2, CXCL12, SPCS1, METRN,
LBP, LEPR, ANXA10, UBE2N, ERBIN, ARHGAP32, RRP12, VAV3, PDE4B, AKR1B10, SUV39H1, LSM5, ATG3, PDGFRA, SERPINA5, SET, PPFIBP2, HLA-DRA, NR2F1, SMARCA2, KDM5D, WASHC4, RELN, ADAM19, ADD3,
TXNIP, ANXA1, SNRPE, TFAP2C, NT5DC2, CSGALNACT1, ACTB, RNASE2, RNH1, INAVA, TSPAN8, GATM, TRIM22, KRT7, C1QBP, MAT2B, DCK, PRSS3, RPS4Y1, AHNAK, CASP2, STK10, RAB4A, GNAS, CNTN1,
PLSCR4, PTK6, IFI27, SSBP1, RIOX2, F5, REEP5, DAZAP2, EIF5A, CRIP1, SUSD4, NMI, ALDH5A1, PDCD4, THEM6, EIF2S3, ANXA3, ME2, ADH1B, ABLIM1, ACTA2, TRIM16, ATP6V0D1, PON2, SLC15A2,
ALDH1A1, PLAC8, THBS2, FA2H, EDNRB, RBBP4, EDN3, UBE2E1, VPS28, CLIC3, PPIF, PRKD1, HSBP1, CASP8, COL10A1, CRNN, CCNB1, TLE4, TMEM100, TEX10, FKBP11, CYC1, SUCLG2, KRT8, C7,
KRT19, MT2A, CLU, RARRES2, CD59, NFIB, UBE2E3, CDH2, CFH, BASP1, SLURP1, KLK6, USP6NL, GPD1L, CRIP2, ANXA5, TACSTD2, AMIGO2, AADAC, PEBP1, POLD4, CD200, SLC5A6, PON3, AKAP12,
ASAP1, EIF1AY, SORL1, FOXC1, HNMT, CALML5, CYP2E1, PLG, SRSF5, COL18A1, CCL21, CTNNB1, EEF1D, DHTKD1, SNRPD3, TFPI2, CSPG5, OAS2, CYBA, MMP11, HMGCS1, KIF14, HMOX2, RASGRP2, HLA-DOB,
MPDU1, TAGLN2, COL3A1, SSPN, INHBB, TM4SF4, SAMHD1, SLC6A1, TOMM20, SELENOT, SERPINB5, FCN1, PSCA, SRPX, CFHR2, SPARC, TFPI, HACD3, HNRNPL, PUF60, CAST, MPDZ, OPN3, KAT2B, EPHA1,
SLC4A4, DKK1, PEG3, GJA1, SEPHS1, S100A11, EREG, MARCKS, SOX4, PTCH1, MRPS2, LXN, SERPINB9, GSTK1, SELL, TYRP1, BUB3, ZNF586, S100A7, KANK1

Down-regulated or lower (243):
CHI3L2, CA2, PLPP3, PLA2G2A, PLVAP, CPB1, SLC7A8, BTG2, CKM, KLF9, ANXA4, ENPP2, MFHAS1, CNPY3, SETBP1, BSG, GALNT6, DMPK, TCIM, TCEA2, CA12, GPX4, BCAM, IL32, SLA,
SLPI, RAB6A, FCGR2A, ACTC1, CLIC4, MAOA, CA3, RYR1, KLHL41, DCHS1, EPHX1, ADCY2, DDR2, RALGDS, ANPEP, TPSAB1, CDKN1B, CHMP4A, ACSL1, CCL20, PYCR1, CIT, PLOD2, BPIFA1, ASS1,
FCGR2B, MMP3, PPFIA1, RHOB, BIRC3, ID1, DES, CD163, TNNT1, NAT1, SOCS1, CKMT2, SDC2, SLC27A3, SCD, NCOA6, CFB, UBE3B, DLGAP4, NUP85, PAM, HSPB8, THBS4, TPSB2, KIF5B,
SERPINA1, IL10RA, C1QA, MMP14, SERPINH1, HMG20B, TMEM106C, ELN, PCP4, CLEC2B, IMPA2, AK1, BIN1, PDLIM7, FBN2, RSU1, CITED2, MAGEA4, IGFBP6, GPNMB, GEM, ACKR3, CRYAB, TYROBP, OSBPL1A,
IL13RA2, JMJD6, RECQL, CKB, EHD2, TNNI2, NR4A1, TLK2, MAGEA6, RETREG1, PPP2R5E, RBBP8, LCN2, FLNC, RRBP1, STK26, MYL2, OLFML2B, TBCB, TMEM135, SCGN, RGS1, CCDC86, SLCO4C1, SOD2,
CAMK2N1, MAGEA3, VWF, F3, GPER1, WIPI1, ACTA1, IL7R, KDM3A, FBXO11, PLTP, DUSP2, TENT5A, MMP2, ANGPTL4, C1QB, ARPP19, CHORDC1, UAP1, GOLIM4, ATF3, ARHGEF10, DNAJB1, TNC, APOLD1,
DEPP1, VSIG4, SIRT3, CDKN1A, RCBTB2, PCDH17, MMP13, DAPK1, TNNC1, FCGR2C, APBB2, CD9, IPO13, MEIS2, HSPB6, SVIL, SLCO4A1, RCAN2, PRUNE2, CPM, PFN2, ALOX5AP, UGCG, FHL1, POLR2I,
CBS, ADCY9, CCL4, TWIST1, TMSB15A, PTK7, HOXC10, COX6B1, SLN, DAB2, SLC1A3, LPCAT1, STC1, MFSD12, AKR1C2, TTN, CD3D, FABP3, MYBPC2, TNS1, FTH1, DIXDC1, CACNA2D2, HMOX1, PLIN2,
MAOB, MRTFB, LPL, NFATC3, MMP9, HMGB3, MYH2, HSPA6, CHI3L1, OS9, CCL18, SQSTM1, INSM1, ATP13A3, HSPB7, BMP2, MFAP2, FOXG1, SLC6A8, STAB1, ANKRD12, MYL1, IL2RG, RSRC1, NDRG1,
ENO2, KRAS, SMTN, TFF3, ABCG1, ASNS, WFDC1, NELL2, VEGFA, GABRA2, CXCL3, ABCC4, ACP5, PTP4A3, GYS1, RASGRP1, COXFA4L2, TNNC2
